Organism: Rattus norvegicus
Source: Enrichr library DrugMatrix
Set type: genes differentially expressed in rat or human cells and tissues after a compound
Resource: https://ntp.niehs.nih.gov/drugmatrix/

Up-regulated or higher (313):
Acaa2, Acadl, Acads, Acsm2, Actl6a, Acy1, Adi1, Ahcy, Amacr, Ammecr1l, Ankrd13c, Anpep, Anxa1, Anxa5, Ap2m1, Apoe, Araf, Arap1, Arf5, Arl6ip5, Arpin, Atf3, Atp5f1d, Atp5mc1, Atp5mc2,
Atp5pb, Atp6v1f, Bola3, Bri3, Brk1, Btf3, Btg2, C1h11orf58, C1qa, C1qb, C1qc, C5h1orf210, Calb1, Camk1, Canx, Cbr4, Ccdc12, Cd74, Cdhr5, Cdk1, Cebpd, Ces1c, Cfl1, Chkb, Cisd1,
Cldn3, Clec4a3, Clk4, Cln6, Clns1a, Cltrn, Cope, Cops4, Cops9, Cox5a, Cpeb4, Crem, Crtap, Crym, Csrp1, Cstb, Ctla2a, Ctsd, Ctsh, Cubn, Cxcl10, Cxcl16, Cxcl9, Cyb5b, Cycs,
Cyp2e1, Dao, Dcn, Dcxr, Ddc, Defb1, Dek, Depp1, Dhrs11, Dio1, Dnpep, Dohh, Dpys, Dram2, Dstn, Echdc2, Eif2s2, Eif4a1, Eif5, Emc10, Emc3, Ethe1, Etnk1, Fads1, Fam76a,
Fbp1, Fcgrt, Fgf9, Fkbp1a, Flna, Fmo1, Fth1, Gadd45a, Gal, Galnt11, Gamt, Gatm, Gdi2, Gipc1, Glmp, Golga7, Gprc5c, Gpx3, Grem1, Grpel1, Gstm1, Gtf2b, H1f0, Hacd2, Hdac6,
Herpud1, Hmgb1, Hnrnpk, Hoga1, Hspbap1, Hspe1, Iah1, Ifngr1, Inmt, Ints14, Irf7, Itm2c, Jtb, Kcnt1, Kdelr1, Kdelr2, Kgd4, Khdc4, Khk, Klc4, Lactb2, Lage3, Lamp2, Lamtor1, Lmcd1,
LOC100910973, Loxl1, Lrp2, Lyz2, Macroh2a1, Marchf6, Mcrip2, Mgp, Mpc1, Mpst, Mrpl14, Mrps7, Msrb1, Mtarc2, Mtmr11, Myh9, Nae1, Nap1l4, Nat8f3, Ndel1, Ndrg1, Ndufb8, Ndufs2, Nedd4, Nedd8,
Nek7, Nfe2l2, Nherf1, Nit2, Nme2, Nr1h2, Nr2f6, Ntmt1, Nubp1, Odc1, P4hb, Pdia4, Pdk2, Pdzk1ip1, Pef1, Per1, Pfdn5, Pgam1, Pgm2, Phb2, Plat, Plrg1, Pnrc1, Polr1h, Pop5,
Popdc2, Ppfia4, Ppp1cc, Prdx1, Prdx2, Prodh2, Prpsap2, Psmb10, Psmb4, Psmb7, Psmc2, Psmd11, Psme1, Ptpro, Rab11a, Rab11b, Rack1, Ran, Ranbp1, Rarres2, Rdh5, Resf1, Rexo2, Rfk, RGD1561181,
RGD1565157, Rheb, Rhoc, Rida, Rin2, Ripk4, Rnh1, Rpl10, Rpl29, Rpl32, Rpl35a, Rpl39, Rps10, Rps17, Rpsa, RT1-DMb, S100a16, Samm50, Sar1b, Sccpdh, Scoc, Sdf2l1, Sec31a, Selenof, Selenow,
Sephs2, Serf2, Sft2d1, Shmt2, Slc22a12, Slc25a45, Slc37a4, Slc3a1, Slc7a9, Slpi, Smad5, Sod2, Spcs3, Spp1, Srsf5, Ssr2, Sult1c2a, Taf11, Tagln, Tagln2, Tbce, Tceal9, Tgm2, Tgoln2, Thnsl2,
Timm13, Timm23, Tln1, Tmed2, Tmed7, Tmem14c, Tmem205, Tmem223, Tmem256, Tmem50a, Tmem51, Tnfrsf12a, Tnfrsf9, Tob2, Tpd52l2, Tpt1, Trappc2l, Trir, Tsc22d1, Tspan12, Tst, Tuba1b, Txndc15, Txnip, Tyrobp,
Ube2b, Use1, Usp18, Vmp1, Vps25, Vps29, Wbp2, Wdr13, Ythdf3, Zfp354a, Zfp36, Zfp36l2, Znrf1

Down-regulated or lower (287):
Acaa1b, Acat1, Acd, Acox1, Acss2, Adhfe1, Adora3, Adss2, Aifm1, Akr1a1, Akr1b1, Akr7a3, Alad, Alas2, Aldh6a1, Amfr, Apcs, Apoo, Arid2, Arpc1a, Atp1b1, Atp5f1a, Atp5f1c, Atp5mc3, Atp5po,
Atp6ap2, Atp6v1a, Atp6v1h, Babam1, Bag6, Banf1, Bckdhb, Bkgd, Bsg, Bud31, C13h1orf115, C13h1orf116, Calm3, Calml4, Ccdc47, Ccng1, Ccni, Cdh1, Cdk11bl1, Chmp5, Churc1, Clpx, Coa5, Comt, Coprs,
Cops6, Copz1, Coq7, Cotl1, Cpd, Creg1, Cryab, Cryz, Csde1, Cx3cl1, Cxcl12, Cxxc5, Cyp51, Dab2ip, Dapk1, Ddx27, Ddx6, Dpp4, Dynll1, Eef1b2, Eef1g, Egf, Ehhadh, Eif2s1, Eif3h,
Eif4g2, Epcam, Ephx2, Esd, Fahd1, Fam20c, Fam98a, Fbxo9, Fbxw5, Fcf1, Fh, Fn3k, Folr1, Fxyd2, G0s2, G6pc1, Galm, Gars1, Gbe1, Gc, Gclc, Ggh, Glb1, Glod5, Glul,
Glyatl2, Gnb1, Gng13, Gnptg, Grhpr, Gsta2, Gsta3, Gstp1, Gstt3, Haao, Hadh, Hadhb, Hao2, Hbs1l, Hexa, Hibadh, HIST1H4B, Hmga2, Hmgn1, Hnrnpf, Hprt1, Hsbp1, Hspa5, Ibsp, Id2,
Id3, Igfbp5, Ilk, Inhbe, Isyna1, Kank1, Kcna2, Klk1b3, Kmo, Krt7, Lamp1, Lamtor4, Larp4b, Ldhb, Lmbrd1, LOC690109, Lrpap1, Macrod1, Manbal, Map4k3, Mfn2, Mgat3, Micos10, Mims1, Mmp14,
Mrfap1, Mrpl15, Mrpl18, Mrpl30, Mrpl41, Mrps24, Mrps30, Mrps35, Napa, Ndufa10l1, Ndufa3, Ndufa5, Ndufaf8, Ndufb11, Ndufb5, Ndufb7, Nfib, Nit1, Nlgn2, Nme1, Nme3, Nnt, Nptxr, Nudt16l1, Oplah,
Os9, Osbpl9, Osgin1, Pabir1, Pah, Palm2akap2, Pals1, Park7, Parp16, Pbld1, Pcbp1, Pccb, Pck1, Pebp1, Pecr, Perp, Pgap6, Pkig, Pklr, Plau, Podxl, Ppp1r1a, Ppp2ca, Ppp2cb, Prph,
Psmd2, Psme2, Psme4, Psmg1, PTHR1, Pts, Puf60, Pxmp2, Pyroxd2, Rab29, Rab6a, Rbm10, Rbpms2, Rere, RGD1564906, Rnpep, Rpl23, Rpl6, Rps11, Rps20, Rps3a, Rps8, RT1-Da, Rtl8a, S100a1,
S100a4, Scn4a, Sdcbp, Sdhb, Sec11a, Selenop, Septin4, Slc17a5, Slc22a2, Slc25a30, Slc25a4, Slc4a4, Slc6a18, Slc7a12, Snn, Snw1, Sod1, Sparc, Spp2, Srrm2, St3gal6, Stard7, Suclg1, Dst, Sumo3,
Sypl1, Taldo1, Tbca, Tcp1, Tff3, Timm17a, Timm8a1, Tmem183a, Tmlhe, Tnfsf13, Tns1, Tpcn1, Tprg1l, Trappc1, Trappc2, Trnt1, Tsen34, Tspan3, Txn1, Ubl3, Ucp1, Ugdh, UGT1A6, Unc50, Upb1,
Vdac3, Vegfa, Washc3, Wdfy1, Wdr1, Wdr83os, Wls, Xpo7, Ybx3, Zbtb7a, Zfand6, Zfp36l1

Gene set: Kanamycin-225 mg/kg in Saline-Rat-Kidney-5d
